BRD-K01877528_TL_HRAS26 BRD-K01877528_PC3_6.0_h_10.0_um
Homo sapiens, Harmonizome dataset LINCS L1000 CMAP Signatures of Differentially Expressed Genes for Small Molecules

Set type: small molecule perturbation
Association: gene-small molecule associations by differential expression of gene following small molecule perturbation
Measurement: gene expression by L1000 assay

Increased expression (46):
DUSP4, CSRP1, RELB, DDIT4, HERPUD1, KRT6B, CD55, TNFAIP3, SIK1, ATF3, TNFRSF10B, MSX1, AQP3, KRT5, OXSR1, SPARCL1, HBEGF, RPS4Y1, SQSTM1, MKNK2, H1-0, SPRY2, RGS2, IGHD, S100P,
IER3, DSP, TNIP1, PTGS2, CXCL2, DNAJB9, FBN2, TKT, IL6, KRT17, PLAUR, 1060P11.3, HSPA1A, COCH, HMOX1, CDKN1A, IL32, LMO4, JUNB, HMGCS1, KRT14

Decreased expression (10):
CD200 DPP4 DPYSL3 ENPP2 LAMA4 PDCD4 PLAC8 PRKAR2B SLC3A1 SOX11
